# Mitoxantrone (dihydrochloride)_HOP62

Organism: Homo sapiens
Source: Harmonizome dataset Tahoe Therapeutics Tahoe 100M Perturbation Atlas
Set type: drug perturbation
Association: gene-drug perturbation associations by differential expression of gene following drug perturbation
Measurement: gene expression by RNA-seq

Mitoxantrone (dihydrochloride) perturbation in HOP62 cell line (Tahoe Therapeutics)

Increased expression (100):
CD44 HSP90AA1 PLOD2 DST UACA TRIO SIPA1L1 GLIS3 DCBLD2 ZBTB38 MAP4K4 PITPNC1 NALF1 COL6A3 PPFIBP1 CRIM1 MYO10 RFX8 RAI14 MYH9 ITGA2 EXT1 TOP2A HMGA2 LAMC1
BICD1 NAV1 CENPF VMP1 RRM2 VCL HSPA8 GRAMD1B HIVEP2 WWOX WNK1 KPNA4 SMYD3 AKAP12 PTPRM MACF1 PTK2 PRKDC SMAD3 SLIT2 DIAPH2 FER PRKCA CAPRIN2 AKAP13
ASPH FBXL7 MT2A ASPM SYNE2 MSN EEF1A1 IMMP2L ITPR2 GBE1 AGAP1 DNMBP HSP90AB1 MAP1B TANC2 NPM1 ATP2B1 GPC5 PMEPA1 ASAP1 VPS13B RAD51B SPIDR PALM2AKAP2 PTPRG
TPM3 MPRIP ZEB1 DIAPH3 LPP ZSWIM6 GFPT2 INTS6 CDK6 SLC4A7 CEP128 SEPTIN9 SVIL SH3KBP1 MLPH USP34 ZNF638 RCOR1 ASAP2 LRMDA CALM2 SPTBN1 EXOC4 EGFR FAF1

Decreased expression (100):
- GAPDH (glyceraldehyde-3-phosphate dehydrogenase)
- FN1 (fibronectin 1)
- VIM (vimentin)
- NDRG1 (N-myc downstream regulated 1)
- TMSB10 (thymosin beta 10)
- EGR1 (early growth response 1)
- SERPINE1 (serpin family E member 1)
- CDH13 (cadherin 13)
- HSPA5 (heat shock protein family A (Hsp70) member 5)
- IGF2 (insulin like growth factor 2)
- SIPA1L3 (signal induced proliferation associated 1 like 3)
- IGFBP3 (insulin like growth factor binding protein 3)
- P4HB (prolyl 4-hydroxylase subunit beta)
- LOC112694756 (uncharaterized LOC112694756)
- INHBA (inhibin subunit beta A)
- LOX (lysyl oxidase)
- BTG1 (BTG anti-proliferation factor 1)
- TPT1 (tumor protein, translationally-controlled 1)
- ACTG1 (actin gamma 1)
- APBB2 (amyloid beta precursor protein binding family B member 2)
- HSP90B1 (heat shock protein 90 beta family member 1)
- RBPJ (recombination signal binding protein for immunoglobulin kappa J region)
- RPL35A (ribosomal protein L35a)
- LAMB3 (laminin subunit beta 3)
- KCNMA1 (potassium calcium-activated channel subfamily M alpha 1)
- IER3 (immediate early response 3)
- GRB10 (growth factor receptor bound protein 10)
- BCAT1 (branched chain amino acid transaminase 1)
- NGLY1 (N-glycanase 1)
- P4HA2 (prolyl 4-hydroxylase subunit alpha 2)
- COL6A2 (collagen type VI alpha 2 chain)
- WDR45B (WD repeat domain 45B)
- GNAS (GNAS complex locus)
- TMEM158 (transmembrane protein 158)
- TGFBI (transforming growth factor beta induced)
- SLC6A6 (solute carrier family 6 member 6)
- RPL23 (ribosomal protein L23)
- COL6A1 (collagen type VI alpha 1 chain)
- ZNF292 (zinc finger protein 292)
- LDHA (lactate dehydrogenase A)
- ADM (adrenomedullin)
- PHLDA1 (pleckstrin homology like domain family A member 1)
- GANAB (glucosidase II alpha subunit)
- LGALS1 (galectin 1)
- COL7A1 (collagen type VII alpha 1 chain)
- RTN4 (reticulon 4)
- PABPC1 (poly(A) binding protein cytoplasmic 1)
- RPLP1 (ribosomal protein lateral stalk subunit P1)
- CD109 (CD109 molecule)
- NAMPT (nicotinamide phosphoribosyltransferase)
- S100A6 (S100 calcium binding protein A6)
- LMAN1 (lectin, mannose binding 1)
- MYL12A (myosin light chain 12A)
- RPL34 (ribosomal protein L34)
- TNNC1 (troponin C1, slow skeletal and cardiac type)
- BHLHE40 (basic helix-loop-helix family member e40)
- HILPDA (hypoxia inducible lipid droplet associated)
- RPS24 (ribosomal protein S24)
- WSB1 (WD repeat and SOCS box containing 1)
- MAP3K2 (mitogen-activated protein kinase kinase kinase 2)
- HSPG2 (heparan sulfate proteoglycan 2)
- PTMA (prothymosin alpha)
- FAM13A (family with sequence similarity 13 member A)
- GNPDA1 (glucosamine-6-phosphate deaminase 1)
- RBMS3 (RNA binding motif single stranded interacting protein 3)
- FLNB (filamin B)
- COL5A1 (collagen type V alpha 1 chain)
- F3 (coagulation factor III, tissue factor)
- CDCP1 (CUB domain containing protein 1)
- RPL30 (ribosomal protein L30)
- OGA (O-GlcNAcase)
- SLC16A3 (solute carrier family 16 member 3)
- ERO1A (endoplasmic reticulum oxidoreductase 1 alpha)
- USP3 (ubiquitin specific peptidase 3)
- MMP12 (matrix metallopeptidase 12)
- HPCAL1 (hippocalcin like 1)
- ALDH1A3 (aldehyde dehydrogenase 1 family member A3)
- NFKBIZ (NFKB inhibitor zeta)
- ITGA3 (integrin subunit alpha 3)
- RASA3 (RAS p21 protein activator 3)
- MORF4L2 (mortality factor 4 like 2)
- RACK1 (receptor for activated C kinase 1)
- SPARC (secreted protein acidic and cysteine rich)
- ELL2 (elongation factor for RNA polymerase II 2)
- KDM3A (lysine demethylase 3A)
- JUN (Jun proto-oncogene, AP-1 transcription factor subunit)
- KLF6 (KLF transcription factor 6)
- RPS19 (ribosomal protein S19)
- SPRY4 (sprouty RTK signaling antagonist 4)
- VDAC1 (voltage dependent anion channel 1)
- PAG1 (phosphoprotein membrane anchor with glycosphingolipid microdomains 1)
- KLF7 (KLF transcription factor 7)
- FTH1 (ferritin heavy chain 1)
- TRAM2 (translocation associated membrane protein 2)
- RPLP0 (ribosomal protein lateral stalk subunit P0)
- TMEM263 (transmembrane protein 263)
- CCND1 (cyclin D1)
- AGRN (agrin)
- RNMT (RNA guanine-7 methyltransferase)
- FGFR1 (fibroblast growth factor receptor 1)
